Organism: Homo sapiens
Source: Enrichr library LINCS L1000 Chem Pert Consensus Sigs
Set type: genes differentially expressed after treatment with a drug or compound
Resource: https://maayanlab.cloud/sigcom-lincs/#/Download

Up-regulated or higher (249):
AAGAB ABHD2 ABL1 ACD ADAM10 ADGRE5 AEBP1 AGR2 AKAP8L AKR1C1 AKR1C2 ALCAM ALDH4A1 ALOX5 AMIGO2 ANXA3 AOPEP APOD AQP3 ARHGAP29 ASPN ATG2A ATP2A3 ATP6V0D1 ATP9A
AUTS2 AXL AZGP1 BCAM BCHE BCL3 BHMT2 C1QTNF3 CAPN2 CASD1 CCL2 CCN2 CCND2 CDA CDC42EP4 CDH19 CDR2L CEMIP2 CFLAR CHI3L1 CLEC7A CLIC5 CLMN CNN3 CNTN1
COG2 COL10A1 COL11A1 COL16A1 COL4A6 COMP CP CRIP1 CSRP1 CTNS CTSK CXCR4 DACT1 DCTN3 DDX39A DEGS1 DHCR7 DIO2 DKK3 DNAJA3 DNAJB2 DOCK4 DSC2 DSE EEF1D
EFNB2 EIF1AY EPB41L4B F5 FADS1 FASTKD5 FBLN2 FBP1 FERMT2 FGL2 FIG4 FLRT3 FN1 FRZB FUT8 FZD2 GALNT6 GCH1 GNAI1 GRK5 GRN GRP GSTM3 HACD3 HDGFL3
HES1 HLA-DMB HMGCS1 HNRNPL HOXC10 HSPA2 IER2 IFI6 IKBKE IL17RB ITPKB JADE2 JAG1 JMJD6 KCNE4 KLF2 KLK5 KLK6 KRT14 KRT23 LAMA3 LAMB3 LAMC2 LCN2 LDLRAD4
LGR4 LGR5 LRRC15 LXN MAP4K5 MAPT MBNL2 MELK MICAL2 MLLT11 MMP1 MMP11 MMP2 MMP3 MMP9 MOK MRPS2 MSRA NAT1 NEBL NFIB NID2 NINJ2 NOX4 NPTX2
NPY1R NR2F2 NR2F6 NRG1 NRN1 NSG1 NSMF NT5DC2 NUSAP1 NUTF2 NVL NXN OSBPL10 OTULINL PALLD PDLIM3 PEG10 PIK3C2B PLAAT3 PLBD1 PLK2 PNKP POLG2 PPARG PRKCA
PRKCZ PRPSAP1 PTGER3 PUF60 PXDN QPRT RAB32 RAB8A RARRES1 RBP4 RIN2 RNF167 RPS4Y1 RRM2 RTN1 RTN3 RXYLT1 S100A10 S100A2 S100P SDC1 SERPINE1 SGCE SH3BP4 SHB
SHTN1 SLC12A2 SLC24A3 SLC25A14 SLC33A1 SLC7A7 SMAD7 SNCA SNX7 SORL1 SOX11 SOX9 SPIN1 SPOCK1 SPOCK2 SPON1 SPP1 ST6GALNAC2 ST6GALNAC5 STEAP1 SUPV3L1 TAGLN TAX1BP3 TBL1X TCN1
TFAP2C TFF1 TGFBI THSD7A TIAM1 TIMM9 TIMP1 TIMP4 TMEM100 TP53BP2 TPST1 TRIB3 TRIP6 TSPYL5 TUBB4B TUFT1 TYMS UBAP2 VGLL4 VPS28 VTCN1 WASL WFS1 ZHX2

Down-regulated or lower (243):
HBB, GALNT7, TMEM134, ACOT13, TSC22D1, LIN28A, TAF7, DDX60, DAXX, LSM5, ATP5PF, VWF, FEM1C, NDUFA6, CLDN8, S100A9, EPS8, SELENOP, IGFBP4, TFPI, PFDN4, BTG2, PITX1, FGFR3, KDSR,
DUSP1, C3, SPAG4, REEP5, PIR, CFB, MX1, GTF2H5, ID3, PRDX4, SOX4, PLEKHJ1, PRPF4, ACAT1, FOLR2, PLIN3, NT5E, BAMBI, TLR4, ERBIN, NME1, EYA2, PRDX6, XK, TMEM59,
C2CD2, TAGLN2, NES, UQCR11, KCTD12, ATP6V1H, ELOB, COL15A1, PRAF2, NR4A1, IFI27, ERAP2, RNASE1, HSBP1, MYBL1, LYPLA1, CYTIP, ICAM3, CALM3, TSPAN7, CLCA4, IMPDH2, MPC2, EMC2, CLU,
CENPE, TAF1D, PIK3CA, PABPC4, CST3, GPM6B, IL15RA, TNFRSF21, SLC39A8, DNAJC15, TTN, MS4A4A, ETS2, COX7A2, AHCYL1, SELL, ADAT1, IKBKB, OPHN1, EMP1, AP2B1, MTF1, IFIT2, APOBEC3B, ZNF430,
PIK3C3, TRAF1, MSL1, ID4, RSL24D1, PLTP, CCL5, ZNF395, UBE2G2, ALAS2, CPOX, EED, ACE2, DUSP2, GPR171, MXRA5, PECR, DIRAS3, LAMP3, SPRR3, STAR, USP14, SCGB2A1, FZD6, APOBEC3C,
KYNU, RLN1, LYVE1, TREM1, PHLDA1, DLK1, ADCY1, PLP2, SPARCL1, ETFB, CEP68, GYPC, SESN1, BCL2A1, UBE2L6, CXCL12, RESF1, BACE2, SEZ6L2, FAM3C, PHACTR1, LYZ, CYB5A, CXCL2, GRAMD1C,
OAS2, PSMD3, MRTFB, LAPTM4B, PYROXD1, EREG, AIM2, SEC62, IGFBP6, ANKRD46, NKX2-1, MGLL, SPRY1, APLP2, SAMSN1, SMC1A, SEL1L3, RPL36, COPS7A, ANPEP, MAB21L2, PURA, HBD, CXCL3, SAT1,
ABHD4, DEFB1, ATP1A1, GALNT12, ME2, SFTPB, RAPGEFL1, SERPINI1, KCNJ2, GLUL, RRS1, GPR18, CTSG, JPT2, CXCL14, UQCRB, TFPI2, NRIP3, TMPRSS2, ECM1, PLPBP, PPBP, CD93, FAM107A, IDO1,
AXIN1, HIKESHI, CSTA, SMARCA5, IFITM1, MXI1, CDC20, RASGRP1, SH3YL1, EPHX1, SPINK2, CTTN, PTPN7, NFKBIA, TESC, GPR183, OASL, MBP, TARBP1, LDB2, NRGN, PLS3, DHRS9, HEBP1, KLRB1,
IGFBP2, PPDPF, SPRED2, MGP, CD52, ID1, IFIT1, PIGP, NDFIP1, GRB7, MPP1, ID2, AHSP, TAF12, FECH, DCP1A, PCSK6, SFTPA2

Gene set: Hyperin
